Gene set: Mannitol-1000 mg/kg in Saline-Rat-Kidney-1d
Species: Rattus norvegicus
Database: Enrichr library DrugMatrix
Set type: genes differentially expressed in rat or human cells and tissues after a compound
Resource: https://ntp.niehs.nih.gov/drugmatrix/

Up-regulated or higher (337):
Lactb2, Prkra, Samm50, Cmbl, Kcnt1, Rhoa, Vegfa, Cstb, Nt5e, Snrnp27, Tmem223, Srsf11, Hadh, Dcxr, Acaa2, Wls, Rpl35a, Lamtor2, Lsm14a, Psme1, Yrdc, Asgr2, Med21, Actl6a, Pah,
Cyp4f6, Ibsp, Timm13, Txn1, Mrpl41, Eif4a1, Mrps33, Sertad1, Mtmr6, Klk1b3, Habp4, Gbe1, Slc25a4, C1galt1c1, Rarres2, Wdr11, Apoo, Defb1, Sec23b, Babam2, Tceal8, Tbca, Fbxo9, Rpl32, Atp1b1,
Sdhd, Tsc22d3, Rpl10, Adora3, Araf, Use1, Memo1, Rps8, Acads, Dph3, Acot9, Tmed2, Bnip3l, Sdf4, Tceal9, Rps6, Washc3, Fhl1, Dao, Rab11a, Rps11, Vrk3, Hdip1, Pitpnb, Glod5,
Ctsf, Rtcb, Mrpl53, Trir, Txndc12, RT1-DMb, Cela1, Cp, Plpbp, Vps51, Brox, Selenoh, Pisd, Snx2, Tmem256, Anapc11, Rhoc, Hacl1, Hsd17b10, Pck1, C5h1orf210, Yipf1, Arl6ip5, Rbbp7, Dnpep,
Erlin1, Dnajc15, Psma4, Cox7b, Slco1a8, Ywhae, Ubxn6, Mrps23, Trappc6a, Msrb1, Ube2b, Bkgd, Rab5if, Psma5, Pmpca, UGT1A6, Smad5, Hspa5, Sec11a, Gamt, Hddc2, Gnpnat1, Mif, Tprkb, Marchf6,
Kifc1, Mrpl46, Tfrc, Rpsa, Selenop, Rpl6, Csnk1d, Hpgd, Cops4, Stmn1, Ezr, Nat8f3, Atp6v1f, Khk, Scoc, Skic8, Rbis, Zdhhc16, Pfdn1, Fahd2a, Mpc1, Dohh, Adsl, Tagln2, Aadat,
Tmem252, Slc22a1, Ltap1, Mcrip2, Uxt, Hmga2, Bckdhb, Tgoln2, Abi3bp, Tfam, Gpx8, Psmb3, Ldhal1, Tomm20, Hnmt, S100a4, Ndufv2, Ankrd13c, Adi1, Krt7, Rps19, Lamb1, Hprt1, Pex39, Aifm1,
Ubl3, G0s2, Pacc1, Phb2, Anp32a, Uba2, Tmem147, Ran, Acadl, Tagln, Atp6v0b, Grpel1, Commd6, Ube2e2, Cycs, Kgd4, Emb, Decr1, Mrps7, Dnaja2, Ndfip1, Rps10, Atp5f1c, Sparc, Acadm,
Pbld1, Eif2s1, Pdcd6ip, Psma2, Pebp1, Gclc, Dstn, Nudt4, Septin2, C10h5orf15, Tbce, Churc1, Cfap20, Tmem208, Mrpl28, Naxd, Uqcrh, Ndufb2, Mrps35, Lias, Vmp1, Ncbp1, Atp5mc1, Txnl4b, Tmem14c,
Cib1, Rida, Psmb7, Sert1, Psmd12, Rnf5, LOC103690178, Comt, Ccdc12, Afg3l2, Fxyd2, Ephx2, Rps17, Brk1, Nit2, Ctsh, Gdi2, Ugp2, RGD1565157, Tmem126a, Top1, Mgst1, Ankrd37, Bola1, Gpbp1,
Cul3, Nfe2l2, B3galnt1, Mrpl16, Uqcc2, Ndufa5, Mrpl50, Trpm7, Chd1l, Pold4, Pef1, Dusp11, Fam111a, Ssr2, Rps15, Spag9, Uqcrc2, Csrp1, C18h18orf32, Cmpk1, Polr2g, Auh, Xpo1, Eif2s2, Mrpl9,
Mrpl32, Ccdc126, Pop5, Mtx2, Rab29, Nlgn2, Inmt, Tm9sf2, Slco1a1, Rps3a, Tmlhe, Pdcd2, Plac8, Selenow, Atp5mf, Ggh, RGD1563521, Mrps14, Rpp14, Pfdn5, Hspa8, Rps20, Cxcl12, Wtap, Mmp14,
Nudt14, Ttc1, Timm10, Chchd3, Mrpl11, Anxa1, Fmc1, Rbp1, Ciao2a, Gchfr, Sar1b, Nubp1, Selenof, Son, Sephs2, Psmc2, Fth1, Mgmt, Bdh2, Umod, Spp1, Popdc2, Lyz2, Slc9a3, Gk,
Rnaset2, C5h1orf174, Hspe1, Ahcy, Pdcd6, Ing4, Cdc50a, Gemin6, Zfp36l2, Arf4, Hmgb1, Ccl6

Down-regulated or lower (263):
Abhd14b, Abhd17c, Acox1, Acp5, Acsl4, Acss2, Acta2, Add3, Adss2, Agxt2, Ak3, Akr1a1, Akr7a3, Alas2, Amfr, Anapc5, Anp32e, Anpep, Ap2m1, Apcs, Apoe, Arid2, Arl2bp, Atp2b1, Atp5f1a,
Atp5f1d, Atp5mc2, Atp5mc3, Atp5po, Atp6ap2, Atp6v1a, Baat, Babam1, Banf1, Bckdk, Bri3, Bsg, Btbd2, Btf3, C13h1orf115, C1qbp, Ca3, Calb1, Calm3, Cbx6, Cd63, Cd74, Cdc42, Cdv3l1, Ces1c,
Cfl1, Cideb, Cisd1, Cisd3, Clcnka, Clp1, Cnot2, Cnpy3, Coa5, Copz1, Cotl1, Cox19, Crat, Crtap, Cryab, Crym, Cryz, Csde1, Ctbp1, Ctdsp1, Ctsl, Cuta, Cux1-ps1, Cx3cl1, Cxxc5,
Cyp4a8, Ddc, Ddx27, Ddx6, Degs1, Dennd5a, Depp1, Dhrs1, Dpp4, Dpp7, Dusp3, Eef1b2, Egln1, Ehd1, Eif4g2, Entpd4, Epcam, Eps8, Erp29, Ethe1, Etnk1, Fads1, Fbxw11, Fmo1, Folr1,
G6pc1, Gadd45a, Gars1, Gatm, Gclm, Glmp, Glul, Gnb1, Gpx3, Grhpr, Gsta2, Gsta3, Gstt3, Hao2, Hbs1l, Hcfc1r1, Hnrnpk, Hrg, Idh3g, Igfbp5, Igsf11, Irf2bpl, Jun, Klc1, Klc2,
Kmt5c, Lamp1, Lamtor1, Ldha, Ldhb, LOC685548, Lrp2, Lrpap1, Lypla2, Maf, Mat2b, Mbd3, Med25, Micos10, Minpp1, Mpst, Mrfap1, Mrpl15, Mrpl17, Mrps16, Mrps5, Msl2, Mtarc2, Myh9, Ndel1,
Ndrg1, Ndufaf8, Ndufb5, Ndufs7, Nedd4, Nherf1, Nipsnap1, Nisch, Nit1, Osgin1, Oxa1l, Pabir1, Palm2akap2, Pccb, Pdzk1ip1, Pecr, Pgam1, Pgk1, Pkig, Pklr, Plcg1, Plpp3, Pnrc1, Ppp1cc, Ppp2ca,
Ppp3ca, Prdx2, Prelid1, Prodh2, Prph, Prss8, Psat1, Psmc5, Psmd2, Psmd6, Psmg1, Ptpa, Ptprj, Ptpro, Pts, Pttg1ip, Pyroxd2, Rab11fip5, Rack1, Rbpms2, RGD1561181, RGD1564906, Rheb, Rin2, Rnasek,
Rnf10, Rnf19a, Rnpep, Rpl23, Rpl29, Rpl39, Rraga, Rtl8a, Scnm1, Sdcbp, Sdhb, Septin4, Serp1, Sft2d2, Sgta, Slc17a5, Slc22a18, Slc22a2, Slc25a3, Slc25a30, Slc29a3, Slc37a4, Slc3a1, Slc4a4, Slc6a8,
Slc7a7, Smpd1, Snx5, Spp2, Sptbn1, Srsf5, Stat3, Stmp1, Sult1c2a, Dst, Sumo3, Taldo1, Tcea3, Tcp1, Tgm2, Thada, Timm17a, Tle5, Tln1, Tns1, Tomm22, Tor1aip1, Tprg1l, Tpt1, Trappc1,
Trim28, Tsc22d1, Tst, Tubb4b, Txnip, Ube2z, Upb1, Vdac2, Wbp2, Wdr83os, Wsb2, Xpo7, Xylb
